GSE140715,GSE140716 0 V 1 METFORMIN MOUSE
Mus musculus, Enrichr library RummaGEO DrugPerturbations 2025

Study: GSE140715, GSE140716
Set type: genes differentially expressed after treatment with a drug or compound
Resource: https://rummageo.com/

Up-regulated or higher (47):
- Myh2 (myosin, heavy polypeptide 2, skeletal muscle, adult)
- Atp2a1 (ATPase, Ca++ transporting, cardiac muscle, fast twitch 1)
- Cacng6 (calcium channel, voltage-dependent, gamma subunit 6)
- Myh1 (myosin, heavy polypeptide 1, skeletal muscle, adult)
- Asb16 (ankyrin repeat and SOCS box-containing 16)
- Ckm (creatine kinase, muscle)
- Myf6 (myogenic factor 6)
- Myh4 (myosin, heavy polypeptide 4, skeletal muscle)
- Asns (asparagine synthetase)
- Stac3 (SH3 and cysteine rich domain 3)
- Ca3 (carbonic anhydrase 3)
- Tnnt3 (troponin T3, skeletal, fast)
- Cacng1 (calcium channel, voltage-dependent, gamma subunit 1)
- Tnni2 (troponin I, skeletal, fast 2)
- Pygm (muscle glycogen phosphorylase)
- Acta1 (actin alpha 1, skeletal muscle)
- Lrrc30 (leucine rich repeat containing 30)
- Prr15 (proline rich 15)
- Tnnc2 (troponin C2, fast)
- Mylpf (myosin light chain, phosphorylatable, fast skeletal muscle)
- Ankrd2 (ankyrin repeat domain 2)
- Jph1 (junctophilin 1)
- Ppp1r27 (protein phosphatase 1, regulatory subunit 27)
- Mybph (myosin binding protein H)
- Casq1 (calsequestrin 1)
- Mylk2 (myosin, light polypeptide kinase 2, skeletal muscle)
- Sypl2 (synaptophysin like 2)
- Tpm2 (tropomyosin 2, beta)
- Pvalb (parvalbumin)
- Myoz3 (myozenin 3)
- Tbx15 (T-box 15)
- Neb (nebulin)
- Cacna1s (calcium channel, voltage-dependent, L type, alpha 1S subunit)
- Tmem233 (transmembrane protein 233)
- Ryr1 (ryanodine receptor 1, skeletal muscle)
- Myot (myotilin)
- Dusp13a (dual specificity phosphatase 13a)
- Actn3 (actinin alpha 3)
- Tmod4 (tropomodulin 4)
- Myl1 (myosin, light polypeptide 1)
- Ddit4l (DNA-damage-inducible transcript 4-like)
- Jsrp1 (junctional sarcoplasmic reticulum protein 1)
- Asb5 (ankyrin repeat and SOCs box-containing 5)
- Myoz1 (myozenin 1)
- Ampd1 (adenosine monophosphate deaminase 1)
- Mybpc1 (myosin binding protein C, slow-type)
- Mybpc2 (myosin binding protein C, fast-type)
